Organism: Homo sapiens
Source: Enrichr library RNAseq Automatic GEO Signatures Human
Set type: genes differentially expressed between conditions of a GEO RNA-seq study

Up-regulated or higher (250):
AAMDC, ABHD4, ACKR3, ACP5, ACTG1, ACTN1, ACTN4, ADAM12, ADAM19, ADAMTS5, ADAMTS9, ADAMTSL1, AFF3, ALPK2, AMOTL2, ANKRD37, APH1B, APPL2, ARHGAP24, ARHGDIB, ARL8A, ARSD, ATL3, ATOSB, ATP6V0A4,
ATP9A, AXL, BCAR3, BDNF, BMP1, C1orf54, C1R, C2CD3, C4A, CAP1, CAPNS1, CARS1, CAVIN1, CCL26, CCN1, CCN2, CD99, CEMIP, CHAC1, CHRNB1, CMKLR2, COL12A1, COL1A1, COL4A1, COL4A2,
COL5A3, COL8A1, COPZ2, CRIM1, CRISPLD2, CSGALNACT1, CTD-3233P19.7, CTSB, CTSF, CTSO, CYP24A1, CYP26B1, CYP4F11, CYTH3, DAB2, DKK3, DLC1, DYNC1I1, DYSF, ECM1, EGF, EHD2, EPHX1, EXT1, F3,
FAT3, FBXL7, FBXO32, FGF1, FKBP9, FLNB, FN1, FNBP1, FOXR2, GAB2, GPNMB, GPRC5A, GREM1, GRPR, H6PD, HGSNAT, HKDC1, HLX, HOATZ, HOXC6, HSPB7, IGFBP5, IL13RA2, IL1R1, INHBA,
IQGAP3, IRF6, IRF9, ITGA3, ITGA5, ITGA7, ITGB3, JCHAIN, JDP2, JPH2, KCTD10, KCTD20, LAMB2, LASP1, LIMS2, LMCD1, LMOD1, LRMDA, LRP10, MAGED2, MAN2B2, MAP1A, MARS1, MAT1A, MATN3,
MEAK7, MEGF6, MGAM, MMP14, MMP24, MR1, MSRB3, MTMR3, MYADM, MYC, MYH3, MYH9, MYL6, MYLK, MYO1D, MYOCD, NAP1L6P, NCEH1, NECAP2, NEDD9, NIBAN1, NID2, NMNAT2, NNMT, NPY4R,
NTAN1, NUAK1, NUPR1, OR5H5P, OXTR, P4HA2, PAPPA2, PAQR7, PARP3, PCDHGB7, PCK2, PDCD1LG2, PDE1C, PDGFA, PDLIM1, PKD1L1, PLAU, PLEKHA6, PLXNA2, PPME1, PPP1R13L, PRAF2, PRSS23, PSG4, PTGES3L-AARSD1,
PTPN21, PTPRB, PTPRH, PTTG1IP, RAB15, RFLNB, RIPK1, RIPOR2, RP11-195E2.1, RP11-443P15.2, RP11-456N14.6, RP11-503I22.2, RP11-949J7.8, RPL29P19, RTL8C, S100A10, SAMSN1, SCG2, SCN8A, SDC4, SEC24C, SEPTIN4, SERPINB1, SERPINE1, SERPING1,
SH2D4A, SH3BP4, SIRPA, SLC1A4, SLC2A3, SLC37A1, SLC44A2, SLIT3, SMPD1, SOD3, SORBS2, SORT1, SPARC, SPTAN1, SPTBN1, SSR2, STAT2, STING1, SUMF2, SYNC, SYTL2, TAGLN, TAX1BP3, TENM2, TGFB1I1,
TGFB2, TGFBI, TGM2, THBS1, THRB, THSD1, TIMP2, TLN1, TMEFF2, TNC, TNFAIP1, TRAPPC1, TRIM6, TSC22D3, TUFT1, USP11, VLDLR, VSIR, WARS1, WBP1L, WIPI1, WNT3, YPEL5, ZFYVE1, ZNF185

Down-regulated or lower (250):
ABCC4 AC068657.2 AC097374.2 ACTN2 ADAT2 ADGRA3 ADGRL3 ADGRL4 AGPAT5 AIF1L AK2 AK4P3 AL353898.1 ANKRD27 ANP32A APIP ASPNAT ATP5MC3 B3GALT1 BAG1 BMP6 BP-21264C1.1 BRI3BP BZW2 C16orf46
C3orf80 CA12 CALML4 CAMLG CARNMT1 CCN3 CCNE1 CDC27P1 CDC6 CHCHD4 CHD7 CHPT1 CHRNA5 CIPC CKMT1A CLDN1 CLMP CNBP COX5A CTSC CXCL6 CYB5D1 CYCS DESI1 DIMT1
DIXDC1 DRG1 EBPL EIF1AX FABP5 FABP5P7 FAM117B FAM162A FAM216A FAM27B FAM81A FDFT1 FH FLVCR1 FMNL2 G3BP1 GAGE12F GAGE12G GALNT18 GATC GCSH GEMIN5 GJB7 GLDC GLRX3
GMPS GNL3 GPD1L GPR63 GRB14 GRPEL1 HBE1 HELLS HK2 HOXD13 HRK HS6ST2 ID1 IDH3A IFI44L IL17D IMMP2L INTS10 IPO11 IQGAP2 ISOC1 JAM2 KBTBD6 KCNIP4 KCNQ5
KDM1A KDR KHDRBS3 KLHL23 LAPTM4B LDB2 LGR5 LMBR1 LONRF2 MAGEA1 MAIP1 MCOLN2 MEIOC MEMO1 MIPEP MIX23 MMP1 MREG MRPL30 MRPL32 MRPS17 MRPS30 MSH6 MTFR1 MTURN
MYB NAB1 NAMPTP1 NDC1 NDUFAF4 NDUFAF5 NEFM NES NF1P10 NOP56 NPTX1 NSMCE4A NTN1 NUP42 PACRGL PALD1 PCDHB5 PCNA PCOLCE2 PDE3B PDP2 PEG10 PERP PHKA1 PINX1
PLA2G4A PLCXD3 PNPT1 POLR1C PPA1 PPARGC1B PPAT PPFIA2 PPFIBP2 PPIL6 PPP2R2C PRIM1 PRMT6 PROCR PRPS2 PRR5 PSMG1 PTMA PUS7 PYURF QRSL1 QTRT2 RASL11B RBMXL1 RCHY1
RGS16 RIDA RMND5A RP1-206D15.5 RP11-241F15.1 RP11-345F18.1 RP11-347H15.5 RP11-566K19.12 RPL7L1 RPS3AP5 RRP1B RSL1D1 SCD SDHAF3 SELENOI SINHCAF SIX1 SLC11A2 SLC16A1 SLC16A10 SLC16A9 SLC18B1 SLC19A2 SLC19A3 SLC1A3
SLC25A17 SLC35F2 SLC35G1 SLC47A1 SLC4A7 SLC5A3 SLC6A15 SLC7A2 SNX18P3 SOD2 SORD SQLE SRPK1 SRSF1 STXBP6 SULT1E1 SUPV3L1 TAL1 TARBP1 TDRP TFRC TIMCC TIMM21 TMEM237 TMEM38B
TMEM70 TMEM97 TNFAIP8 TRIM9 TSEN2 TSPAN8 TTC39C TTYH2 TUBGCP4 UQCRFS1 UTP15 UTP18 VASH2 VAT1L VDAC1 VDR WASF3 WDR12 WDR43 WT1 XRCC2 ZMAT2 ZNF286B ZNF57 ZNF639

Gene list: Interactome Functionally Cooperate Drive GSE117407 4
Study: GSE117407
